Organism: Homo sapiens
Source: Enrichr library LINCS L1000 Chem Pert
Set type: genes differentially expressed after treatment with a drug or compound
Resource: https://clue.io/

Up-regulated or higher (14):
- AMDHD2 (amidohydrolase domain containing 2)
- ARID5B (AT-rich interaction domain 5B)
- BAHCC1 (BAH domain and coiled-coil containing 1)
- C2orf72 (chromosome 2 open reading frame 72)
- CASKIN2 (CASK interacting protein 2)
- CCND2 (cyclin D2)
- CLN3 (CLN3 lysosomal/endosomal transmembrane protein, battenin)
- CPNE6 (copine 6)
- DDB2 (damage specific DNA binding protein 2)
- GPR22 (G protein-coupled receptor 22)
- HLF (HLF transcription factor, PAR bZIP family member)
- PGM1 (phosphoglucomutase 1)
- PTK2B (protein tyrosine kinase 2 beta)
- SH3BP5 (SH3 domain binding protein 5)

Down-regulated or lower (16):
- APBB2 (amyloid beta precursor protein binding family B member 2)
- ATXN7L1 (ataxin 7 like 1)
- CCHCR1 (coiled-coil alpha-helical rod protein 1)
- CFLAR (CASP8 and FADD like apoptosis regulator)
- CNIH1 (cornichon family member 1)
- EGFR (epidermal growth factor receptor)
- IARS2 (isoleucyl-tRNA synthetase 2, mitochondrial)
- ICAM3 (intercellular adhesion molecule 3)
- IGF2R (insulin like growth factor 2 receptor)
- PLXNA1 (plexin A1)
- RPL18 (ribosomal protein L18)
- SESN1 (sestrin 1)
- SIKE1 (suppressor of IKBKE 1)
- SLC22A1 (solute carrier family 22 member 1)
- SLC3A2 (solute carrier family 3 member 2)
- SLF2 (SMC5/6 complex localization factor 2)

Set: CPC014 MCF7 6H-BRD-K83691318-10.0
